Danazol-95 uM in DMSO-Rat-Primary rat hepatocytes-0.67d
Rattus norvegicus, Enrichr library DrugMatrix

Set type: genes differentially expressed in rat or human cells and tissues after a compound
Resource: https://ntp.niehs.nih.gov/drugmatrix/

Up-regulated or higher (289):
A2m, Aatf, Abcc2, Abcf1, Abcf2, Abi1, Abraxas2, Acly, Acsl4, Acta1, Acy1, Adh1c, Adora3, Akr1a1, Ammecr1l, Anpep, Ap1ar, Apoa5, Arl8b, Asns, Tat, Atf3, Atg101, Atic, Atp2b1,
Atp6ap2, Atp6v0b, Atp6v1c1, Atp6v1f, Atp6v1h, Brd2, Bri3, C17h6orf62-ps1, C1qbp, Canx, Carhsp1, Casp4, Casp7, Ccdc47, Ccdc86, Ccng1, Cd14, Cd63, Cdc42, Cebpd, Chac1, Chchd4, Chordc1, Chtopl1, Cipc,
Cisd1, Clcc1, Cnn3, Cnppd1, Commd6, Comtd1, Copa, Cox17, Cp, Creg1, Cth, Ctsl, Cycs, Dazap1, Ddc, Ddi2, Ddx6, Dennd5a, Depp1, Desi2, Dgat2, Dnajb9, Dnajc3, Dnase2b, Dnttip2,
Dohh, Dot1l, Dus1l, Eif2s1, Eif2s2, Eif3a, Eif3g, Eif4ebp1, Eif4g2, Eif5, Emc3, Enc1, Erlin1, Etf1, Exosc4, Fads3, Fam98a, Farsb, Fbxl5, Fbxo6, Fkbp1a, Fmo5, Fth1, Gadd45a, Gar1,
Gars1, Gc, Gdf15, Gdi2, Glmp, Golga4, Gpbp1, Gpnmb, Grn, Gspt1, Gstp1, Gtpbp2, Hadhb, Hbp1, Hbs1l, Herpud1, Hmga2, Hmox1, Hnrnpf, Hspa5, Hspa8, Hspb8, Iars1, Ifrd1, Ifrd2,
Ipo4, Ipo7, Isg20l1, Itgb1, Ivns1abp, Jtb, Klf4, Klf6, Klf9, Kmt5a, Lamp2, Lamtor1, Lamtor3, Lars1, Lcn2, Ldha, Lgals3, Litaf, Lmbrd1, LOC100912041, Ltv1, Maml3, Manba, Manf, Map2k1,
Mapk6, Marchf6, Mat1a, Mat2b, Med1, Minpp1, Mrpl9, Mrto4, Msmo1, Mthfd2, Mtor, Myc, Nexn, Nit1, Nme6, Nop58, Npc2, Npm1, Nsa2, Ntmt1, Nup153, Nupr1, Nxt1, Odc1, Olig1,
Osbp, Osbpl9, Oser1, Osgin1, P2ry2, P4hb, Pabir1, Paics, Pbld1, Pdrg1, Pecr, Pelo, Phb2, Pitrm1, Plk2, Plpp5, Pmvk, Pnpla2, Polr2i, Ppa1, Ppm1a, Ppm1b, Ppp1r15a, Ppp2r1b, Ppp3ca,
Psmd4, Psme3, Psmg1, Psph, Pth2r, Pum3, Pvr, Rab5a, Rab5if, Rab6a, Rad23b, Ran, Rapgef4, Rbm8a, Rcl1, Retreg1, RGD1563521, RGD1565157, Rheb, Rnh1, Rnps1, Rpl10, Rpl12, Rpl6, Rps17,
Rps6, Rsad2, Sars1, Sc5d, Scamp4, Sdcbp, Sdf2l1, Sec22b, Secisbp2l, Serp1, Slc16a1, Slc17a5, Slc20a1, Slc25a33, Slc38a2, Slc3a2, Slc7a5, Slpi, Srm, Srsf5, Srxn1, Stat3, Stbd1, Stmn1, Tatdn2,
Tceal9, Tcp11l2, Tecpr1, Tfrc, Timm10, Timm13, Tmbim6, Tmed7, Tmem147, Tpp1, Tprg1l, Tpt1, Tsku, Tsn, Txn1, Txndc12, Uap1l1, Ube2b, Ube2f, Ube2g2, Ube2j1, Ubqln1, Usf2, Uso1, Vdac2,
Vps11, Wars1, Wbp2, Wdr12, Xpo1, Yae1, Yars1, Ybx1, Ybx3, Zfp36l1, Zfp422, Zfp598, Zranb2, Zwint

Down-regulated or lower (311):
Abcb11, Abcb6, Acaa1b, Acaa2, Acadl, Acadm, Acadvl, Acta2, Adi1, Adora2b, Adtrp, Auh, Agrn, Akr7a3, Aldh3a2, Ang, Ankrd13c, Anxa5, Apcs, Apoa1, Apoa2, Apoe, Arhgap8, Arl6ip5, Asgr1,
Atp5f1a, Atp5f1c, Atp5mc2, Atp5mc3, Atp5mf, Avpr1a, Babam2, Bcap31, Bkgd, Bmp1, Bnip3l, Bsg, Bzw1, C13h1orf115, C2, C4bpa, C4bpb, Ca3, Calm2, Calm3, Cav1, Cavin3, Ccl2, Ccn2, Cd1d1,
Cd276, Cd302, Cdh1, Cfi, Cfl1, Cidea, Cideb, Cldn3, Clta, Clu, Cnp, Coa5, Comt, Cops9, Copz1, Cox7b, Cpb2, Cr1l, Crot, Csrp1, Cstb, Ctnnal1, Cuta, Cxcl1, Cxcl11,
Cxcl16, Cxcl9, Cxxc5, Cyb5a, Cyp1a2, Cyp2c22, Cyp2c6, Cyp2e1, Cyp3a18, Cyp4f6, Ddx39a, Decr1, Dhrs1, Diaph1, Dio3, Dnpep, Dpp4, Dstn, Dync1i2, Dynlt3, Ebpl, Echdc2, Eef1b2, Egln1, Egln3,
Ei24, Enpp3, Ephx1, Etfb, Ethe1, Fabp1, Fabp7, Fam107b, Fam162a, Flna, Furin, Gamt, Gbe1, Gclc, Gldc, Glod4, Glod5, Glul, Gnb1, Gstm1, Gsta3, Gstt3, Gusb, Gypc, Hadh, Hcfc1r1,
Hmg20b, Hmgn1, Hmgn3, Hnrnpk, Hnrnpm, Hp, Hprt1, Hrg, HSD3B, Iftap, Ilk, Irf1, Irf7, Itm2c, Khk, Pnp, Kpna3, Lcat, Ldhal1, Ldhd, Lgals3bp, Lhpp, LOC100910973, LOC120101643, LOC685548,
Lrpap1, Lsr, Lurap1l, Lyplal1, Mal2, Mfge8, Mgat1, Mgmt, Mif, Mpc1, Mpnd, Mrfap1, Mrps12, Msrb1, Mtarc2, Myadm, Naxe, Ndufb11, Nfe2l2, Ninj1, Nipsnap1, Nipsnap3a, Nme3, Nqo1, Nrep,
Nsdhl, Ostf1, Pah, Palm2akap2, Pawr, Pdk1, Pdlim1, Pdlim5, Pgam1, Pgap6, Pgk1, Pgrmc1, Pkdcc, Pkig, Pkp2, Plbd2, Plcg1, Plin3, Plpp2, Pon1, Popdc2, Ppfibp1, Prdx1, Prdx2, Prdx4,
Prelid1, Proc, Psma4, Psma5, Psmb10, Psmb3, Psmb4, Psme1, Psme2, Ptgr1, Pxmp2, Pyroxd2, Rab11a, Rarres2, Rbis, Rbp1, Rbpms2, RGD1309362, RGD1561181, RGD1564906, Rhoc, Rida, Rnase4, Rnf128, Rnls,
Rpl23, Rpl32, Rpl39, Rps19, Rps8, Rpsa, Rras, S100a16, Sec11a, Selenbp1, Selenof, Selenop, Serpina10, Serpina3c, Serpina3n, Serpinb9, Serping1, Sert1, Sft2d2, Sh3bgr, Shmt2, Skap2, Slc16a3, Slc22a1, Slc22a18,
Slc39a4, Slc40a1, Slc4a4, Snrpel1, Sod1, Sod2, Sox4, Spp2, Sptbn1, Sqor, Srd5a1, Ssr2, Stap2, Stard7, Stmp1, Sub1, Sult1a1, Sult1e1, Tagln, Tagln2, Tbca, Tceal8, Tes, Tgm2, Tm4sf4,
Tmed10, Tmem14c, Tmem176a, Tmem183a, Tmem205, Tmem223, Tmem50a, Tpd52l2, Trak2, Tram1, Trap1, Tsc22d1, Tsen34, Tspan3, Ttn, Tubb4b, Ube2l6, Ubl3, Ugp2, UGT1A6, Ugt2b15, Upb1, Uqcrh, Urah, Urod,
Use1, Usp18, Usp5, Vamp5, Vdac3, Vps9d1, Vtn, Wdr1, Wfdc2, Zfand6
